# BRD-K82504878

Organism: Homo sapiens
Source: Harmonizome dataset LINCS L1000 CMAP Chemical Perturbation Consensus Signatures
Set type: small molecule perturbation
Association: gene-small molecule associations by differential expression of gene following small molecule perturbation
Measurement: gene expression by L1000 assay

Increased expression (206):
DYNC1LI2, ZSWIM1, BTN3A1, TMEM260, GCFC2, RWDD3, APPBP2, RPS18, FAM149B1, WDR59, RPL23A, ALDH6A1, GRAMD4, MAPK9, ERAP1, RPL41, NMRK1, ERC1, EXTL2, BTN3A3, ICAM3, GMCL1, TTC13, MSANTD2, EXOC2,
FBXL4, KMT5B, KYAT1, CASP6, RNF170, SLIT2, C1GALT1C1, MTHFSD, MAPK14, RPS23, RPS10, RAB28, RPL31, STX6, PTGER4, TBCE, SPAG16, CLIC2, BTN2A1, MCTP2, TCEA2, DNAJC24, BTN3A2, CFH, NEMF,
GCNT1, BDH2, CRTAP, PKN2, THAP12, SCARA3, TUBGCP4, CTBP1, LXN, CFAP74, MON2, TNFSF10, SPRY1, FEZ2, ZNHIT6, ERLIN2, ATAD2B, MSH3, HERC3, PARM1, CRTC1, STAT6, PSME3IP1, TMT1A, FBN1,
NF1, UBE3B, RPAP3, ELK4, SUPT7L, MSL3, PIGK, CPPED1, DNAJC10, SUGP2, STAT5A, PLCB2, TXNDC15, SAMSN1, ASAP2, MDFIC, ATP7A, QTMAN, CD46, SPIN1, GLMN, SIK2, ULK2, TLR5, PSMD7,
GOLGA1, DARS2, MOSPD2, FKTN, SLC35E1, CXCL2, APIP, GIMAP4, LMBRD1, TEFM, ACAD8, PURA, EVI2A, LYRM9, KCNIP2, UFL1, PMS1, LMAN1, MLYCD, RPS15A, RCOR3, PTPN21, FZD1, MCCC1, TNFAIP1,
PLCB4, ARID4A, PHF20, ANKS1A, PAFAH1B1, IFNGR1, ANGEL2, TEC, PEX1, IRAK4, PTPN2, SLC12A8, PAOX, SLC25A24, EPS15, MTR, ENDOD1, GABRR2, DPYD, NFAT5, VPS13C, ICAM1, LRRC40, MEAF6, EMC6,
RPLP0, NOX5, PIGG, ENOX2, PAAF1, GBP1, TP63, ZNF24, DOLK, PRKCQ, TNFSF4, CSTF2T, CGA, P2RY6, LIMA1, SRR, BLK, MPPE1, ABI2, MBIP, NCBP3, HNMT, MAN1A2, SEMA3C, SLC10A3,
COX11, PSTPIP2, ENTPD1, ENPP4, GCA, SF3B4, CYTIP, IQCB1, SECISBP2, HLA-DQB2, RPL37A, MRAP, RTF1, RDH14, DELE1, SETD6, SMIM7, BCL6, JRKL, R3HDM2, FSCN1, IFT38, SUCLG2, OLFML3, VAMP4,
GLYR1, FAM131A, FMO3, BCKDHA, RGL1, MTMR2

Decreased expression (340):
NME1, MAGEB2, VDAC2, EIF4A3, P4HB, GNAI2, CDKN1A, ATP1B3, ALPG, FAM76A, SIRT7, MRPL12, IFNA14, GPS1, YBX1, NPLOC4, ENO1, SPHK1, CPNE7, SNRPF, NPBWR2, AP2S1, MDH2, HRK, MICA,
PRDX1, GSPT1, UBE2S, HK1, ANGPTL4, SEC14L1P1, BTNL2, SDCBP, GDF15, PLOD3, CTAGE11P, GHRH, TAS2R13, SRM, BZW2, PTBP1, NTSR1, SLC25A22, SH3BGRL3, PRSS50, GNAS, RBMXL2, PACC1, IFNB1, AMELX,
CD5, MAPK11, RECQL4, POLR2J, GRM2, MACROH2A1, PYCR1, ATP6V0B, MAPT, RPUSD2, GRM7, KCNJ10, SND1, DNAJB2, POLR2E, POLE, POLR2L, AEN, PPM1G, ARMC7, HMGA1, NCAPH2, S100A14, TKTL1, ZC3H3,
TPTE, VGF, MCM3, SLC7A5, HGS, TMED9, ARPC1B, TUBB6, SPTBN5, SNRPB, POP1, CCT8, TCP1, R3HDM4, IKZF3, SEC13, PKMYT1, HMGN1, COX8A, TOMM40, COASY, TMED3, POLM, SLC47A1, MCHR1,
PATJ, ARHGDIA, RAB30, SERPINA3, ILK, CRYBB2P1, DCXR, GFUS, HSPBP1, XRCC6, FCMR, HMOX1, PRPSAP1, ATP6V1F, JPT1, FOXK2, CTDSPL, ZNF384, ZNF440, SLITRK2, SLC35F6, IFNA10, ZNF408, NRBP1, TPI1,
UBE2O, NF2, EIF4EBP1, TBC1D29P, IFNA21, ELOA2, HNRNPL, SLC3A2, TP53AIP1, FGF22, CS, GAL3ST1, CADM4, OGDH, MMP11, PPP1R14B, GSC2, MARS1, FAM120A, PAFAH1B3, PRDM8, COX6A2, KIR2DS4, S100A10, TMEM51,
POU2F3, RGR, LINC00588, SLC29A3, DUSP21, SLC9A1, COL9A3, KIF25, ATAD3A, NPPA, CHMP4A, GPR75, CACNG2, AAMP, IFNA1, PLEKHA2, ACSBG1, TXNL4A, TMEM147, REEP2, B3GALT5, PRPF6, IPPK, ATP5F1D, NAPA,
IFNA4, ACOT7, TAB1, MYH15, TARS1, LRRC59, EDN2, ULBP1, ANGPT2, SLC4A8, EFNA2, PCYT2, MMP27, SAE1, ANGPT4, NOCT, CDC34, DUS1L, MLANA, TUBB4B, H3-3B, PPP1R2C, ESD, MAP2K3, KCNV2,
HSPB1, CENPA, SSX7, ARFGAP3, CXXC1, RGCC, LGALS13, ECM1, SLC7A1, ACSL6, SEC14L2, CRYBG2, WASF2, SLC6A8, SRRT, NOC2L, ZMAT5, ADAMTS3, NUDC, NRXN2, AKR1A1, ZNF215, PRMT1, FABP5, ZNF385D,
FGFR3, BTBD18, PPP1CA, C3orf52, CELSR3, DCLK2, TSPO2, LSR, UBA1, CFAP44, SLC7A4, POLR2F, CAPZB, TUBB2A, PABPC3, ATP6V0C, JHY, CYB5R3, FRMPD4, CACNA1C, SLC45A2, HPCAL1, ELF1, EPHB4, TCOF1,
AHCY, SGTA, CEP131, KCNK13, POU1F1, PA2G4, TUBA3D, TMC7, MZT2A, RANBP1, MC2R, GPC5, GNB2, AEBP1, CFAP68, LUZP4, SERF2, EIF3H, DIAPH1, PRR13, PTK7, TRIM46, TUBB3, RUNDC3B, WNT3,
RAD51C, SRSF3, MGAT1, HMGB1, CBX8, TECTA, FAU, IMPDH2, ACSL3, EIF4H, FARP1, MAGEA4, BICDL1, LIMD2, ZNF207, DEF8, SLC25A10, U2AF2, LARP1, ADRM1, H1-0, BARX2, DOC2A, SNRPA, DDOST,
ZNF446, FOXE3, VENTXP1, NT5DC3, KITLG, PSMC1, FAR2, TK1, ACTN1, SNAPC2, GARNL3, MAFG, DGKG, DCTN2, MYBL2, PPP1R3C, TCP10L, GSK3A, RAB5C, KCNK7, GPR4, ADIPOR1, CCT5, FLNA, POLR2I,
BAIAP2, INHBA, NASP, CD37, SLC22A11, MBOAT7, POLR2D, RPS28, LHFPL2, SNRPD3, ALK, KLF6, NOSIP, KCNE4, NUTF2
